# Nafamostat (mesylate)_SNU-423

Organism: Homo sapiens
Source: Harmonizome dataset Tahoe Therapeutics Tahoe 100M Perturbation Atlas
Set type: drug perturbation
Association: gene-drug perturbation associations by differential expression of gene following drug perturbation
Measurement: gene expression by RNA-seq

Nafamostat (mesylate) perturbation in SNU-423 cell line (Tahoe Therapeutics)

Increased expression (100):
- EIF1 (eukaryotic translation initiation factor 1)
- VIM (vimentin)
- NAMPT (nicotinamide phosphoribosyltransferase)
- MT2A (metallothionein 2A)
- RPS6 (ribosomal protein S6)
- ZSWIM6 (zinc finger SWIM-type containing 6)
- RPLP2 (ribosomal protein lateral stalk subunit P2)
- RPS8 (ribosomal protein S8)
- PRELID2 (PRELI domain containing 2)
- RPL9 (ribosomal protein L9)
- RPS23 (ribosomal protein S23)
- RPS2 (ribosomal protein S2)
- DLG1 (discs large MAGUK scaffold protein 1)
- HERC4 (HECT and RLD domain containing E3 ubiquitin protein ligase 4)
- KCNMA1 (potassium calcium-activated channel subfamily M alpha 1)
- TANC2 (tetratricopeptide repeat, ankyrin repeat and coiled-coil containing 2)
- ARIH1 (ariadne RBR E3 ubiquitin protein ligase 1)
- STAT3 (signal transducer and activator of transcription 3)
- IMMP2L (inner mitochondrial membrane peptidase subunit 2)
- RPL23 (ribosomal protein L23)
- VMP1 (vacuole membrane protein 1)
- PPFIBP1 (PPFIB scaffold protein 1)
- INSR (insulin receptor)
- AKAP9 (A-kinase anchoring protein 9)
- RPLP0 (ribosomal protein lateral stalk subunit P0)
- RPL7A (ribosomal protein L7a)
- RPS24 (ribosomal protein S24)
- NEK7 (NIMA related kinase 7)
- GBE1 (1,4-alpha-glucan branching enzyme 1)
- PPP1R12A (protein phosphatase 1 regulatory subunit 12A)
- RPL36A (ribosomal protein L36a)
- OGA (O-GlcNAcase)
- JMJD1C (jumonji domain containing 1C)
- CTNNB1 (catenin beta 1)
- HIF1A (hypoxia inducible factor 1 subunit alpha)
- ZBTB38 (zinc finger and BTB domain containing 38)
- GOLGA4 (golgin A4)
- PRRC2C (proline rich coiled-coil 2C)
- VCL (vinculin)
- FNIP1 (folliculin interacting protein 1)
- ARB2A (ARB2 cotranscriptional regulator A)
- NR3C1 (nuclear receptor subfamily 3 group C member 1)
- RBM39 (RNA binding motif protein 39)
- RPS13 (ribosomal protein S13)
- ATP2B1 (ATPase plasma membrane Ca2+ transporting 1)
- RPL26 (ribosomal protein L26)
- RPS18 (ribosomal protein S18)
- DSCAM (DS cell adhesion molecule)
- RPS14 (ribosomal protein S14)
- RPL12 (ribosomal protein L12)
- ANKHD1 (ankyrin repeat and KH domain containing 1)
- MYO9A (myosin IXA)
- ERGIC1 (endoplasmic reticulum-golgi intermediate compartment 1)
- RPL35A (ribosomal protein L35a)
- CTNND1 (catenin delta 1)
- MICU1 (mitochondrial calcium uptake 1)
- HNRNPA1 (heterogeneous nuclear ribonucleoprotein A1)
- MAGI2 (membrane associated guanylate kinase, WW and PDZ domain containing 2)
- RAPGEF6 (Rap guanine nucleotide exchange factor 6)
- FLNB (filamin B)
- SDC4 (syndecan 4)
- RPL32 (ribosomal protein L32)
- TENT5A (terminal nucleotidyltransferase 5A)
- SMYD3 (SET and MYND domain containing 3)
- EHBP1 (EH domain binding protein 1)
- WWTR1 (WW domain containing transcription regulator 1)
- TBC1D15 (TBC1 domain family member 15)
- MAGI3 (membrane associated guanylate kinase, WW and PDZ domain containing 3)
- CASP4 (caspase 4)
- SPIDR (scaffold protein involved in DNA repair)
- IFITM3 (interferon induced transmembrane protein 3)
- TRPC1 (transient receptor potential cation channel subfamily C member 1)
- CSNK1A1 (casein kinase 1 alpha 1)
- MT1X (metallothionein 1X)
- TOX2 (TOX high mobility group box family member 2)
- RPL4 (ribosomal protein L4)
- SMURF1 (SMAD specific E3 ubiquitin protein ligase 1)
- ERC1 (ELKS/RAB6-interacting/CAST family member 1)
- ASH1L (ASH1 like histone lysine methyltransferase)
- RPL5 (ribosomal protein L5)
- RAB7A (RAB7A, member RAS oncogene family)
- CDK19 (cyclin dependent kinase 19)
- PITPNC1 (phosphatidylinositol transfer protein cytoplasmic 1)
- MCL1 (MCL1 apoptosis regulator, BCL2 family member)
- SENP5 (SUMO specific peptidase 5)
- RPL36 (ribosomal protein L36)
- SCAF8 (SR-related CTD associated factor 8)
- RBBP6 (RB binding protein 6, ubiquitin ligase)
- OTUD5 (OTU deubiquitinase 5)
- TGM2 (transglutaminase 2)
- CRIM1 (cysteine rich transmembrane BMP regulator 1)
- INTS6 (integrator complex subunit 6)
- FAF1 (Fas associated factor 1)
- UQCRB (ubiquinol-cytochrome c reductase binding protein)
- N4BP2L2 (NEDD4 binding protein 2 like 2)
- GPBP1 (GC-rich promoter binding protein 1)
- ZNFX1 (zinc finger NFX1-type containing 1)
- SLC38A2 (solute carrier family 38 member 2)
- B2M (beta-2-microglobulin)
- AHR (aryl hydrocarbon receptor)

Decreased expression (100):
- SOD2 (superoxide dismutase 2)
- FRMD4A (FERM domain containing 4A)
- TRIO (trio Rho guanine nucleotide exchange factor)
- FN1 (fibronectin 1)
- COL6A3 (collagen type VI alpha 3 chain)
- IGFBP3 (insulin like growth factor binding protein 3)
- IQCJ-SCHIP1 (IQCJ-SCHIP1 readthrough)
- PDE10A (phosphodiesterase 10A)
- PGK1 (phosphoglycerate kinase 1)
- SFRP1 (secreted frizzled related protein 1)
- NAV2 (neuron navigator 2)
- SMAD3 (SMAD family member 3)
- NDRG1 (N-myc downstream regulated 1)
- MYH9 (myosin heavy chain 9)
- ITGB1 (integrin subunit beta 1)
- SPAG9 (sperm associated antigen 9)
- CD44 (CD44 molecule (IN blood group))
- P4HA2 (prolyl 4-hydroxylase subunit alpha 2)
- FNDC3B (fibronectin type III domain containing 3B)
- GRIN2A (glutamate ionotropic receptor NMDA type subunit 2A)
- HSPA5 (heat shock protein family A (Hsp70) member 5)
- LOXL2 (lysyl oxidase like 2)
- SQSTM1 (sequestosome 1)
- ICAM1 (intercellular adhesion molecule 1)
- THBS2 (thrombospondin 2)
- SCD (stearoyl-CoA desaturase)
- HSP90AB1 (heat shock protein 90 alpha family class B member 1)
- FTH1 (ferritin heavy chain 1)
- ABCA1 (ATP binding cassette subfamily A member 1)
- AFF4 (ALF transcription elongation factor 4)
- SYNJ2 (synaptojanin 2)
- ANXA2 (annexin A2)
- TOP2A (DNA topoisomerase II alpha)
- GLIS3 (GLIS family zinc finger 3)
- COL1A2 (collagen type I alpha 2 chain)
- IER3 (immediate early response 3)
- ATP13A3 (ATPase 13A3)
- TNS3 (tensin 3)
- HLA-E (major histocompatibility complex, class I, E)
- CD164 (CD164 molecule)
- STAT1 (signal transducer and activator of transcription 1)
- HNRNPA2B1 (heterogeneous nuclear ribonucleoprotein A2/B1)
- RAI1 (retinoic acid induced 1)
- LDHA (lactate dehydrogenase A)
- PPARD (peroxisome proliferator activated receptor delta)
- APP (amyloid beta precursor protein)
- BICC1 (BicC family RNA binding protein 1)
- NHS (NHS actin remodeling regulator)
- ACSL4 (acyl-CoA synthetase long chain family member 4)
- MXI1 (MAX interactor 1, dimerization protein)
- CENPF (centromere protein F)
- SLC38A1 (solute carrier family 38 member 1)
- LCORL (ligand dependent nuclear receptor corepressor like)
- COL8A1 (collagen type VIII alpha 1 chain)
- IGFN1 (immunoglobulin like and fibronectin type III domain containing 1)
- TNIP1 (TNFAIP3 interacting protein 1)
- DIAPH2 (diaphanous related formin 2)
- IL1RAPL1 (interleukin 1 receptor accessory protein like 1)
- NGLY1 (N-glycanase 1)
- EIF4G2 (eukaryotic translation initiation factor 4 gamma 2)
- ELL2 (elongation factor for RNA polymerase II 2)
- SFTPA2 (surfactant protein A2)
- KDM3A (lysine demethylase 3A)
- VCAN (versican)
- CANX (calnexin)
- FLNA (filamin A)
- AFDN (afadin, adherens junction formation factor)
- TPM4 (tropomyosin 4)
- THBS1 (thrombospondin 1)
- MARCKS (myristoylated alanine rich protein kinase C substrate)
- ARL4C (ARF like GTPase 4C)
- FRMPD4 (FERM and PDZ domain containing 4)
- DENND5A (DENN domain containing 5A)
- RTN4 (reticulon 4)
- ADAM12 (ADAM metallopeptidase domain 12)
- BIRC3 (baculoviral IAP repeat containing 3)
- MKI67 (marker of proliferation Ki-67)
- CD2AP (CD2 associated protein)
- WDR45B (WD repeat domain 45B)
- HSP90B1 (heat shock protein 90 beta family member 1)
- LMAN1 (lectin, mannose binding 1)
- SPARC (secreted protein acidic and cysteine rich)
- HLA-C (major histocompatibility complex, class I, C)
- PICALM (phosphatidylinositol binding clathrin assembly protein)
- PARP14 (poly(ADP-ribose) polymerase family member 14)
- CDH13 (cadherin 13)
- SERPINE1 (serpin family E member 1)
- SPTBN1 (spectrin beta, non-erythrocytic 1)
- QKI (QKI, KH domain containing RNA binding)
- PTBP3 (polypyrimidine tract binding protein 3)
- PTPRJ (protein tyrosine phosphatase receptor type J)
- RNF213 (ring finger protein 213)
- PFKP (phosphofructokinase, platelet)
- SNX9 (sorting nexin 9)
- LAMP2 (lysosome associated membrane protein 2)
- ARFGEF3 (ARFGEF family member 3)
- EDIL3 (EGF like and discoidin domains 3)
- ITGA5 (integrin subunit alpha 5)
- C3 (complement C3)
- MYOF (myoferlin)
